Organism: Homo sapiens
Source: CM4AI KOLF21J CRISPRi Gene Perturbation Atlas, Harmonizome

Up-regulated genes (287):
ABHD15, ABHD5, ACKR5, ACOT2, ACSBG2, ADSS2, AIFM3, ALKAL1, ALLC, ALX3, AOC3, APOC2, APOL6, ARHGAP39, ASCL5, ASIC4, ATOH7, BHLHE40, BTBD19, BTNL8, C10orf90, C11orf42, C12orf57, C13orf46, C20orf144,
C2CD4B, C2CD4D, C5AR1, CA5A, CACNG3, CARD14, CATSPERZ, CCDC43, CCT5, CD163, CD27, CD48, CD6, CD69, CD8B, CDKL5, CEACAM5, CEBPA, CFAP206, CFAP47, CIITA, CIMIP2C, CISD1, CLEC3A, CLRN1,
COPG1, COX7B2, COX8C, CRYBA1, CST7, CSTF2, CT55, CTXN2, CYS1, DAND5, DAPL1, DHH, DLX3, DMRT1, DNAAF19, DNAJB13, DNTT, DRC1, DUSP8, EEF1D, EGFL6, ENTPD7, EP300, EPHA5, EPX,
EVPL, FADS1, FAM107A, FAM167B, FMO1, FOXA2, FRMPD2, FUBP3, GADL1, GALNTL5, GARIN2, GAS2, GGN, GGT5, GJA3, GLRX2, GLT6D1, GNA15, GOLGA8R, GPAT3, GPR21, GPR37L1, GRIN3B, GRM7, GSC,
GSTT2B, GUCA1B, H4C12, HAL, HAPLN2, HIGD1C, HIVEP3, HOPX, HPGDS, HSD11B1, HSPA14, IL18, INO80E, INSYN1, IQUB, ITGB3, ITPKA, JAML, JHY, JSRP1, KCNK4, KDM4A, KIF25, KLHL1, KLK3,
KLK7, KLRK1, KRTAP4-1, LAPTM5, LEFTY2, LIPC, LIPH, LMO1, LMOD2, LONRF3, LRCOL1, LRRC34, LRRC43, LY6S, MAGEA2, MANBAL, MAP3K19, MAPK9, MCF2, MEMO1, MEOX2, MPIG6B, MPP4, MPV17, MRPS9,
MS4A13, MS4A4E, MUC5B, MUCL3, MYOZ3, MZT1, NACA2, NCMAP, NDUFA9, NLN, NOX3, NR4A2, NTRK1, NUP93, NYX, OLIG1, OR10A2, OR10A5, OR2AG2, OR4D1, OR52A5, OR56A3, OSR2, OSTN, OVOL3,
PADI6, PAOX, PARVA, PBX4, PCDHB10, PCDHB4, PCDHGA9, PCDHGB2, PDE11A, PENK, PF4, PFKL, PHF24, PHOX2A, PIK3IP1, PLD2, PLGLB2, PLN, PM20D2, PPP1R27, PPP1R3C, PRDM1, PRKCG, PROSER2, PROZ,
PRR15L, PRR3, PRRX1, PSPN, PSTPIP1, PTGER1, PVALEF, RAB41, RAX, REG4, RFK, RNF222, RORC, RPL15, RPL27A, RTP4, SCAMP3, SCUBE2, SDSL, SERF1A, SERTM2, SETSIP, SFTPD, SHROOM4, SLC18B1,
SLC22A13, SLC26A9, SLC52A1, SLC6A3, SLC9C2, SLC9D1, SMIM22, SMIM43, SNRPA, SNRPD2, SNTG1, SNX31, SPATA31H1, SPEM2, SPINK13, SPINK8, SPTBN5, SUPT20HL1, SYT16, TACSTD2, TDRD6, TEX12, TEX13C, TF, TFCP2,
TIGIT, TIPE2, TMEM150B, TMEM151A, TMEM192, TMPRSS13, TMPRSS4, TPRX1, TRPC7, TRPV6, TSC1, TSEN54, TSHZ1, TSLIG3C, TSPAN8, TSTD1, TUBA1A, TUBB1, TXNDC8, UBE2QL1, UFSP1, USF1, USP17L7, VN1R1, VWA3A,
VWA3B, VWC2L, WFDC10A, WNT9B, YPEL5, ZBTB38, ZNF157, ZNF407, ZNF541, ZNF646, ZNF853, ZNF98

Silenced gene: FEZ2
